# LB-100_HepG2/C3A

Organism: Homo sapiens
Source: Harmonizome dataset Tahoe Therapeutics Tahoe 100M Perturbation Atlas
Set type: drug perturbation
Association: gene-drug perturbation associations by differential expression of gene following drug perturbation
Measurement: gene expression by RNA-seq

LB-100 perturbation in HepG2/C3A cell line (Tahoe Therapeutics)

Increased expression (100):
IGFBP1, IGF2, PLCB1, HIVEP2, HSP90AB1, SVIL, SDC4, HSP90AA1, TMED2, EEF2, MACF1, NSUN6, INTS6, SMAD3, EIF3A, OSBPL8, TNFSF14, CRIM1, PDLIM5, GBE1, HSPD1, NRIP1, SRRM1, HSP90B1, CCL20,
SPTBN1, ITGA2, APOB, KLF6, ARHGAP26, TLE4, ASAP2, KYNU, DHRS2, LDHA, RALGAPA2, ADARB1, BCL2L1, SPOPL, NPM1, CLU, RBM39, YTHDC1, TF, ASXL2, LUC7L3, VPS13B, HSPA8, PAWR, SHB,
LIMS1, EPS8, NACA, ABTB2, AHR, ATF7IP2, ZFAND3, RPL3, ABTB3, NDUFV2, EIF4B, MKLN1, HIVEP1, CCNY, JAG1, MLLT10, TNFRSF21, KMT2E, GPHN, HNMT, WWC2, NEDD9, LRRC1, SERTAD2, GAREM1,
ACSL3, SET, GPBP1, MED13L, RBM33, CXCL8, TOP1, SLC4A7, PPP6R3, MAFF, HSPA1A, VPS13A, TAF1D, TGFBR2, PCCA, KLF10, HSPH1, RPL21, SYNE1, PPARD, BAIAP2L1, LRRFIP2, RPL7, PPP1R15A, PHF3

Decreased expression (100):
- SERPINA3 (serpin family A member 3)
- APOA2 (apolipoprotein A2)
- MT2A (metallothionein 2A)
- TMSB10 (thymosin beta 10)
- SERPINE1 (serpin family E member 1)
- ERRFI1 (ERBB receptor feedback inhibitor 1)
- ENO1 (enolase 1)
- TM4SF1 (transmembrane 4 L six family member 1)
- TPT1 (tumor protein, translationally-controlled 1)
- MAML2 (mastermind like transcriptional coactivator 2)
- VCL (vinculin)
- EHBP1 (EH domain binding protein 1)
- NPAS2 (neuronal PAS domain protein 2)
- GPC6 (glypican 6)
- HMGA1 (high mobility group AT-hook 1)
- AKAP12 (A-kinase anchoring protein 12)
- FN1 (fibronectin 1)
- ASPH (aspartate beta-hydroxylase)
- ZMYND8 (zinc finger MYND-type containing 8)
- ZBTB20 (zinc finger and BTB domain containing 20)
- TPM4 (tropomyosin 4)
- SERPINA1 (serpin family A member 1)
- SLC38A2 (solute carrier family 38 member 2)
- GPC3 (glypican 3)
- STAT1 (signal transducer and activator of transcription 1)
- RPS24 (ribosomal protein S24)
- GAPDH (glyceraldehyde-3-phosphate dehydrogenase)
- RUNX1 (RUNX family transcription factor 1)
- RNF213 (ring finger protein 213)
- PLIN2 (perilipin 2)
- EGR1 (early growth response 1)
- EIF2AK2 (eukaryotic translation initiation factor 2 alpha kinase 2)
- SOX5 (SRY-box transcription factor 5)
- PEG3 (paternally expressed 3)
- IFITM1 (interferon induced transmembrane protein 1)
- CP (ceruloplasmin)
- RPS21 (ribosomal protein S21)
- NDRG1 (N-myc downstream regulated 1)
- IFI6 (interferon alpha inducible protein 6)
- ISG15 (ISG15 ubiquitin like modifier)
- RPL35A (ribosomal protein L35a)
- GNAS (GNAS complex locus)
- SCD (stearoyl-CoA desaturase)
- FNDC3B (fibronectin type III domain containing 3B)
- VPS54 (VPS54 subunit of GARP complex)
- UBE2D2 (ubiquitin conjugating enzyme E2 D2)
- ACSL4 (acyl-CoA synthetase long chain family member 4)
- MARCKS (myristoylated alanine rich protein kinase C substrate)
- PTCHD4 (patched domain containing 4)
- GMDS (GDP-mannose 4,6-dehydratase)
- DSPP (dentin sialophosphoprotein)
- C3 (complement C3)
- ATP1B1 (ATPase Na+/K+ transporting subunit beta 1)
- RIGI (RNA sensor RIG-I)
- ELL2 (elongation factor for RNA polymerase II 2)
- RPL11 (ribosomal protein L11)
- RPL34 (ribosomal protein L34)
- PERP (p53 apoptosis effector related to PMP22)
- PTBP3 (polypyrimidine tract binding protein 3)
- PARP14 (poly(ADP-ribose) polymerase family member 14)
- TIMP1 (TIMP metallopeptidase inhibitor 1)
- MX2 (MX dynamin like GTPase 2)
- PITPNC1 (phosphatidylinositol transfer protein cytoplasmic 1)
- TM9SF3 (transmembrane 9 superfamily member 3)
- LOC112694756 (uncharaterized LOC112694756)
- ACTG1 (actin gamma 1)
- ATP1A4 (ATPase Na+/K+ transporting subunit alpha 4)
- B2M (beta-2-microglobulin)
- ERO1A (endoplasmic reticulum oxidoreductase 1 alpha)
- RPL37A (ribosomal protein L37a)
- ARPC2 (actin related protein 2/3 complex subunit 2)
- TMEM123 (transmembrane protein 123)
- PTMA (prothymosin alpha)
- TFPI (tissue factor pathway inhibitor)
- RPL31 (ribosomal protein L31)
- POTEF (POTE ankyrin domain family member F)
- NPR2 (natriuretic peptide receptor 2)
- GNB1 (G protein subunit beta 1)
- PLOD2 (procollagen-lysine,2-oxoglutarate 5-dioxygenase 2)
- ITGAV (integrin subunit alpha V)
- HLA-A (major histocompatibility complex, class I, A)
- ROCK2 (Rho associated coiled-coil containing protein kinase 2)
- S100A9 (S100 calcium binding protein A9)
- HMGA2 (high mobility group AT-hook 2)
- PGK1 (phosphoglycerate kinase 1)
- KPNB1 (karyopherin subunit beta 1)
- GLG1 (golgi glycoprotein 1)
- IFI27 (interferon alpha inducible protein 27)
- DCBLD2 (discoidin, CUB and LCCL domain containing 2)
- DST (dystonin)
- DNAAF9 (dynein axonemal assembly factor 9)
- AMBP (alpha-1-microglobulin/bikunin precursor)
- TRIM26 (tripartite motif containing 26)
- EML4 (EMAP like 4)
- STAU1 (staufen double-stranded RNA binding protein 1)
- FRMD5 (FERM domain containing 5)
- IFIH1 (interferon induced with helicase C domain 1)
- KIZ (kizuna centrosomal protein)
- AHSG (alpha 2-HS glycoprotein)
- DOCK4 (dedicator of cytokinesis 4)
